CPC009 HA1E 6H-BRD-K39829853-10.0
Homo sapiens, Enrichr library LINCS L1000 Chem Pert

Set type: genes differentially expressed after treatment with a drug or compound
Resource: https://clue.io/

Up-regulated or higher (54):
NKAPD1, PLCE1, GATA2, GUF1, ZNRF4, DCK, PLCB3, PWP1, CPNE6, ADCY2, AASS, MAU2, SLC27A3, ADM, TLCD3A, ZNF93, DNAJC22, CCND1, ZP2, GYS1, ZNF84, CASC3, CPD, LIMCH1, ADH5,
ZSCAN16, GRN, H2BC8, ZSCAN12, CRY2, CFAP68, GTF2H3, ZZEF1, AFM, ALDH6A1, DAP, STIMATE, FLJ42627, CTF1, TAFAZZIN, CEP76, ZRSR2, KCNJ12, C19orf53, RAB27A, BIRC2, ZNF839, POLR1HASP, ABCA1, DCAF8,
ZYX, GADD45B, BRF2, PAX4

Down-regulated or lower (24):
- AGPAT2 (1-acylglycerol-3-phosphate O-acyltransferase 2)
- ALOX5AP (arachidonate 5-lipoxygenase activating protein)
- ARID3B (AT-rich interaction domain 3B)
- BABAM2 (BRISC and BRCA1 A complex member 2)
- BMP3 (bone morphogenetic protein 3)
- CBFA2T2 (CBFA2/RUNX1 partner transcriptional co-repressor 2)
- CDK10 (cyclin dependent kinase 10)
- CLEC1B (C-type lectin domain family 1 member B)
- COPS8 (COP9 signalosome subunit 8)
- CRELD1 (CRELD disulfide isomerase 1)
- CYLC1 (cylicin 1)
- ENPP1 (ectonucleotide pyrophosphatase/phosphodiesterase 1)
- FAM234B (family with sequence similarity 234 member B)
- GNG5 (G protein subunit gamma 5)
- IGF2R (insulin like growth factor 2 receptor)
- LMX1B (LIM homeobox transcription factor 1 beta)
- LYST (lysosomal trafficking regulator)
- NRF1 (nuclear respiratory factor 1)
- NTRK2 (neurotrophic receptor tyrosine kinase 2)
- OR10J1 (olfactory receptor family 10 subfamily J member 1)
- PHC1 (polyhomeotic homolog 1)
- TCF12 (transcription factor 12)
- TP53BP1 (tumor protein p53 binding protein 1)
- WASF3 (WASP family member 3)
